Organism: Homo sapiens
Source: BioGRID ORCS
Library: CRISPRn (Hundley, 2021) (CRISPRn, knockout, Cas9)
Format: Pool, positive and negative selection
Genes scored: 697
Analysis: Log2 Fold Change (L2FC)
Hit criterion: Score.1 (Log2FC) <= -0.3 AND Score.2 (p-Value) <= 0.01 OR Score.1 (Log2FC) >= 0.3 AND Score.2 (p-Value) <= 0.01
Study: Hundley FV (2021), PMID 33539788

Hits (3):
- CUL5 (cullin 5): Log2FC -0.768
- WSB2 (WD repeat and SOCS box containing 2): Log2FC -0.708
- RNF7 (ring finger protein 7): Log2FC -0.682

Screen: Increased/decreased drug resistance in HAP-1, Leptomycin B 1.4 nM
The authors screened for human ubiquitin pathway genes, including 629 E3 ubiquitin ligases and 56 deubiquitinating enzymes (DUBs), whose knockout led to increased resistance to the specified drug (positive log2fc) or increased sensitivity to the drug (negative log2fc).|Biological process: Intracellular transport
Cells: HAP-1 (Chronic Myelogenous Leukemia Cell Line)
Setup: Drug Exposure, 8 Days, Leptomycin B 1.4 nM
Phenotype: response to chemicals
